Experiment: PAX5 OE HUMAN GSE44244 CREEDSID GENE 575 DOWN
Species: Homo sapiens
Database: ChEA3 benchmark signatures
Content: genes that go down after a single transcription factor is knocked out, knocked down or overexpressed (GEO study)

Genes (173):
ABCB10, ABRACL, ACSL5, ACY3, ADGRA3, AICDA, ALDH5A1, ANK2, ANP32B, AP5M1, APOL6, ARSB, ATF5, BATF, BCHE, BCL2L10, BMPR1B, BPIFC, BTN3A2, BTN3A3, CASD1, CCL17, CDH8, CERS2, CHST4,
CLNK, COA7, COQ5, CPSF2, CTSO, CTSS, CYP4Z1, CYP4Z2P, DCPS, DDR2, DHRS4, DHRS7, DHX35, DIAPH2-AS1, DNAJC5B, DNPH1, DTWD2, E2F5, ELF4, ELFN1, EMB, EMP3, EXOSC8, FAM216A, FERMT1,
FLII, FUCA2, GALNT7, GBE1, GIMAP2, GNG2, GPR183, GTF2I, HAAO, HDGF, HIVEP3, HSH2D, ICAM4, IFI44L, IGHA2, IKZF1, IL15RA, IL31, IL5RA, INHBE, KCNH7, KCNQ5, KEAP1, KLHL4, LONP1,
LRP10, LTA, MAOB, MAP3K20, MAPK13, MCCC2, MIR155HG, MLST8, MPDU1, MRPL58, MRPL9, MRPS35, MTHFD1L, MTHFS, NDST4, NDUFAB1, NHEJ1, NIPAL2, NMI, NOD2, NPEPL1, NSMAF, NSUN4, NUDT8, NUP210,
OAS2, OXER1, PATZ1, PAX8-AS1, PCBD1, PCIF1, PCK2, PGLS, PHACTR2, PHACTR3, PHKA1, PIGU, PLEKHG1, PLOD2, PLPP4, PMF1, PPP1R27, PPRC1, PRKCH, PSAT1, PSMB10, PUDP, PYM1, QRSL1, RBMXL1,
REPIN1, RIPOR2, RITA1, RMDN2, RNF125, RNF216P1, SEMA4C, SENP6, SH2D1A, SH2D1B, SH3RF1, SLC25A21, SLC45A3, SLC7A11, SLC9B2, SNTB1, SNUPN, SNX4, SPATA20, SPR, ST6GAL1, STAT6, STEAP1B, SUCLG2, TANGO6,
TENM3, TFAP4, TIFA, TLE5, TMEM117, TMEM156, TMEM223, TMEM229B, TP53, TRIB3, TUBE1, TUBGCP3, TYW3, UBA7, WARS2, WIPF1, WSB2, YDJC, ZBTB38, ZC3HAV1L, ZFP64, ZMYND11, ZNF423
